# ANPEP

Organism: Homo sapiens
Source: Harmonizome dataset LINCS L1000 CMAP CRISPR Knockout Consensus Signatures
Set type: gene perturbation
Association: gene-gene associations by differential expression of gene A following perturbation of gene B
Measurement: gene expression by L1000 assay

alanyl (membrane) aminopeptidase. Aminopeptidase N is located in the small-intestinal and renal microvillar membrane, and also in other plasma membranes. In the small intestine aminopeptidase N plays a role in the final digestion of peptides generated from hydrolysis of proteins by gastric and pancreatic proteases. Its function in proximal tubular epithelial cells and other cell types is less clear. The large extracellular carboxyterminal domain contains a pentapeptide consensus sequence characteristic of members of the zinc-binding metalloproteinase superfamily. Sequence comparisons with known enzymes of this class showed that CD13 and aminopeptidase N are identical. The latter enzyme was thought to be involved in the metabolism of regulatory peptides by diverse cell types, including small intestinal and renal tubular epithelial cells, macrophages, granulocytes, and synaptic membranes from the CNS. Human aminopeptidase N is a receptor for one strain of human coronavirus that is an important cause of upper respiratory tract infections. Defects in this gene appear to be a cause of various types of leukemia or lymphoma. [provided by RefSeq, Jul 2008] (NCBI Entrez Gene Database, 290)

Increased expression (250):
TIMP3, EIF4G1, SPRED2, LCP1, CXCL14, VTCN1, SLIT2, SPRY1, PLIN1, FBN2, PCK1, CA2, FASN, PCLAF, CDK6, MEIS2, CCND1, ADGRL2, COL4A5, FOXF1, CALD1, THBS4, SHB, STAT3, FUT1,
IL17RB, DNAJA3, MECOM, PTGER3, ASPN, FXYD6, SUB1, PMM2, FABP4, GPC3, ADIPOQ, RAB20, POSTN, TMT1A, SPTSSA, CD164, PEG10, POLR2D, SFRP1, LRRC17, CPB1, RTN2, NPR3, CRLF1, PAFAH1B1,
DCK, SERPINB8, FAM3C, NFATC3, BRD4, CILP, HS2ST1, BPIFA1, PSMA1, ADAM9, BCAT2, MMP2, RPA3, TMED5, SCGB1D2, TGFBR2, HOPX, MT1E, SLC39A6, THAP12, KLF13, C7, BCAR3, CCND2, CREB1,
MBOAT7, PRDX2, SEPTIN10, ALDH7A1, PLXNA2, ENC1, HOXB6, NXN, MPZL2, SLC2A4RG, ZNF395, KIF14, AMIGO2, ORM1, SDC2, PCMTD2, RCN2, SPRY4, CRABP2, SLC38A1, SCUBE2, XIC, LEPROT, LAMP5, TENT4A,
FRY, LIMA1, HMGB1, ITGA6, COL4A6, FANCG, PDZD2, LRRC40, LGR4, SEC23A, KCTD14, SLC16A1, SLC25A24, C4BPA, DENND1B, PTGIS, RAD51AP1, NIT1, PKP2, NR0B2, CD36, PLCXD1, MYH11, GGH, PDLIM7,
COL3A1, CNTN1, NPM3, ARAP3, COL2A1, LAPTM4B, NDUFB6, MRPL13, DMD, ATP7A, A2M, HELLS, SKI, TFDP1, STK10, RNF115, HOXB5, ABHD3, CUL4A, TUT4, MAP2, MAD2L1, DNMT1, SIRT3, ADH1B,
TFF3, AGPAT5, FLRT2, ST6GAL1, NUDT9, ACSL4, REC8, BST2, SGSM2, TCERG1, ASGR2, SLC29A1, PDPK1, NUP160, ENY2, OSBPL10, WDR7, YEATS4, PRKAR2B, ROCK1, CLEC2B, LSM5, LRIG1, RAPSN, DCHS1,
PCGF3, CAV1, SERPINA4, RXRA, PLXNA1, PHTF2, ZDHHC13, APOC3, LYPLA1, TARDBP, RBBP8, CACNA2D2, PGC, NFATC4, EXPH5, CERK, WASHC5, CIDEC, PANK3, FBXO3, EIF1AX, PHACTR2, EFEMP1, ISYNA1, GSTM3,
PAXIP1, SUCLA2, KIT, PRELID3B, MSX1, STRN3, DDX21, TIPRL, TSPAN7, TRMT11, NFIC, HNRNPA3, PIKFYVE, PTP4A3, SST, SELENOF, ACADM, TMED7, SRP9, SIKE1, RABGGTB, IPO9, NEDD4, ANKRD12, TGIF2,
SPIN1, FUBP1, KRT23, TMEM204, SLC4A2, NNAT, DUSP11, EFR3A, IMPA2, BTNL8, PLEKHM1, KLHDC3, FGFR1, CKAP2, STK17A, SEMA3G, POLE2, PLEKHF2, CGRRF1, CUEDC1, HAL, NARS2, PPP1R1A, AGAP1, DDR2

Decreased expression (248):
S100P, TFF1, KYNU, CXCL5, COCH, TSPAN8, CSGALNACT1, TCN1, BASP1, TPD52L1, QPCT, NEBL, PRKCA, MAP7, BHLHE41, SLC1A1, FXYD3, S100A12, DNAJC12, LTF, ADO, ADAMTS1, MNDA, NRN1, PSAP,
HSPA1A, ALOX5, FA2H, TARP, AKAP12, CEACAM6, RRAGD, FGF13, CXCL1, ATP8A1, CST1, NKX3-1, S100A9, CSTA, ALCAM, SERPINB6, PCDH9, RBKS, MMP7, TFPI2, RNASET2, POLR2I, IFI27, PSMB8, TM4SF1,
TCIM, CEACAM5, TNFSF13, CLEC11A, IRS2, CAPNS1, UCHL1, SNCA, COBL, BIRC3, MMP1, PSMB9, LCK, GPM6B, TCTA, RARRES1, TRIM16, ADD3, TNFAIP3, CDKN1A, PDZK1IP1, KRT13, CYBA, MX1, HERC6,
ALDH3B1, CHMP2A, MAP3K5, PAN2, SPOCK1, AMACR, CX3CR1, CLDN10, FPR1, CEMIP, TRIM29, GALC, PFKP, SLC44A4, STON1, PLBD1, GABARAPL1, MAFB, NEFH, TADA2A, RNASE6, ARPC1B, STEAP1, CTSS, S100A7,
H2BC5, MSMB, PSCA, POU2AF1, MAL, CST7, CRYAB, MRPS16, GALNT7, CXCL13, TBC1D4, KCNJ16, CXCL8, CRISP3, MFAP3L, KRT19, NTS, SMARCD2, SAT1, FOSL2, RCAN1, C5AR1, ECM1, POLDIP2, RFC2,
ISG20, DRC9, GALNT3, STC1, YBX3, HK1, HSPA2, MS4A4A, CAPN3, CSTB, NDRG1, FCER1G, CSRP2, CHPT1, FCGR2A, SELL, FIS1, KLK11, FAR2, PEBP1, TNFAIP6, TNFAIP2, TSLIG3A, BIK, INHBA,
SORD, TMPRSS2, SERPINA1, BCAS3, PPM1H, ANKRD13C-DT, CXCL3, TSPO, S100A8, WDR45, CYP1B1, EDF1, GSPT2, FABP7, POU4F1, HMOX1, TFDP2, IGFBP6, IGFBP4, ETFB, IFIT3, ZIC1, APOL1, MMP12, TIMM17B,
HSPA8, RELB, ITGB4, GALNT14, MAF, SEMA4D, CRISPLD2, KRT7, IL13RA2, TIPARP, COPS7A, GREB1, CAST, CYFIP2, PMP2, ALOX5AP, APOL2, FXR1, GPI, IRF7, IL15, LIMCH1, BTN3A3, MYCL, DCT,
AIM2, SLC7A7, VCAM1, BCL2A1, PHLDA2, CNP, GALNT12, MLF1, ASTN2, H2AC6, SLC2A1, CHI3L2, CALB1, LY86, CYBB, METRN, TFPT, SLCO4C1, WWOX, CD79A, ACP3, LAMP3, ARHGAP6, S100A10, GPRC5A,
LMCD1, PLP1, GPR137B, SERPINB2, ACTA2, NID2, VAMP8, QDPR, GTPBP1, RETREG1, CXCL6, BCAS1, SEMA3B, SEMA5A, STAT1, ICA1, XPNPEP1, NUDT4, MUC5B, PTGER4, CD86, LY6D, ODC1

Link: https://ncbi.nlm.nih.gov/gene/290
